TMEM52B
Homo sapiens, Harmonizome dataset LINCS L1000 CMAP CRISPR Knockout Consensus Signatures

transmembrane protein 52B.  (NCBI Entrez Gene Database, 120939)

Link: https://ncbi.nlm.nih.gov/gene/120939
Set type: gene perturbation
Association: gene-gene associations by differential expression of gene A following perturbation of gene B
Measurement: gene expression by L1000 assay

Increased expression (249):
TFF1, TMEM176B, RGS5, TMEM176A, CXCL14, TUBB2B, SERPINA1, SORD, PLA2G2A, NELL2, MARCKS, EPHB2, CDH1, CXCL12, MXRA5, PODXL, CD93, NID1, EPB41L3, CASP10, LGALS3BP, PHLDA1, EGR2, EDNRB, APOLD1,
TSPAN8, OLFM1, COL15A1, RET, IL32, SMC1A, ADCY1, ZDHHC6, FCGBP, PCSK1, CEMIP, S100A10, ERAP2, XIC, RCBTB2, LRP4, CCNG1, LEF1, RHOBTB3, TM9SF3, ARHGDIB, CCNB1, TFF3, ATP10B, A2M,
STC1, TSPAN7, ANK2, MAP2K6, PLAT, MAP2K5, ATP1A2, NID2, LXN, C3, PTK2, EEF1A2, LCP1, GIMAP6, GBP2, NLGN4X, STK10, PRUNE2, ITM2A, GREB1, CHN2, LHFPL6, CX3CR1, COL14A1, ACAA2,
CDH5, NEBL, CHGB, SPARC, HSPB8, ANOS1, GPX2, ADD3, GIMAP4, LCP2, XPO7, DLD, LRRN3, SCD, L1TD1, CADM1, CASP1, GOLGA8H, AP1S2, IFI16, FABP7, AKT3, ABLIM1, OLFML3, LPAR6,
CDH17, LPXN, COL5A2, DEFA5, TLR4, NEDD9, NOX1, CCNA2, ARHGEF3, JAM3, SERPINA5, TNFRSF1B, FILIP1L, IGF1, TPPP3, ABCA8, KLF4, EGR3, PDGFD, IL27RA, LMCD1, AGT, FBLN5, EVI2A, DIAPH2,
MYO1C, TMEM255A, TNFRSF10B, DHFR, GPA33, NES, IL2RG, ACTA2, GBP1, LAMB1, MYOF, DEFA6, MMP3, MATN2, PSMB9, DUOX2, PDE4B, CLEC2B, TRIB2, SEMA5A, FA2H, RGS1, MEN1, SFRP4, GMFG,
UBE2A, SYBU, TARBP1, DNAJC12, PLIN2, PDZK1IP1, CFI, SPATS2L, ATG3, NTRK2, HLA-DPA1, TCTA, SPINK4, GATA6, SRPX, IGFBP5, OGN, THBS1, RBM34, SLC39A6, PDK4, CLIC5, OLFML2A, ADGRF5, CD36,
EMC2, NFE2L3, CDK18, NR4A2, NR4A1, ELOVL2, SORBS1, IVNS1ABP, RGS10, PLXNC1, HLA-F, FRZB, SEMA4D, GPR65, RAMP3, FABP1, PTPRN2, GASK1B, ARHGAP15, RFC2, MCCC2, PIP4K2A, IRS2, PLXDC1, MTUS1,
TGFBR3, ADGRG2, ZNF106, XBP1, ASPN, THBS4, KCNJ16, PDLIM3, PBX3, LY86, PTGER4, SCD5, MGP, RTN1, MPPED2, FABP5, CD99, CDK2, SERPINB6, MUC2, NRN1, IL20RA, FCGR2A, OAS3, PSMB8,
SPOCK2, ANKS1B, SATB2, SPRY2, AGTPBP1, HLA-DQA1, PGAM1, NAT1, NR4A3, GALC, CEACAM5, TADA2A, NAAA, SERPINB9, OXTR, REG1A, PIEZO2, NR2F1, COX4I1, GAB2, TEK, CPB1, MAFB, SAMD4A

Decreased expression (248):
S100A8, S100A9, DNAJA3, ELANE, LTF, CSTA, TIMM22, MMP9, DEFA4, MS4A3, GAPDH, KRT7, EIF1AY, S100A12, FTH1, RPS4Y1, NXN, CHI3L1, AZU1, CAMP, BAD, CASP2, PPL, PLBD1, VTCN1,
PRTN3, DNMT3A, MT1G, PUF60, MAGEA3, CEACAM8, KDM5D, PERP, SLPI, RNASE1, MT1X, DDX3Y, KRT16, FST, CLC, MPO, PRG2, LTBP2, IGFBP2, H2BC5, KRT5, NFATC3, SPRR1B, CXCL13, CTSG,
IMPA2, EIF5A, BPI, S100A2, CLU, KLK5, FKBP1B, KRT19, SFTPB, RNASE2, LDOC1, WASL, ANKRD12, PRKCZ, IFI6, SYNGR3, KRT6A, MTCL1, FOXC1, PDP1, PFN2, GNA11, LITAF, TRMT112, TSPAN5,
S100P, PENK, SLC38A1, NUPR1, CA12, WASF1, PTPN13, CD19, CST6, BRD4, AMIGO2, TPSAB1, TSPYL5, CIAO3, PAX5, CYP4B1, CSRP3, CD59, HBD, JUP, CYB5A, CRYM, EFHC2, CITED2, ZNF124,
KRAS, MGAM, CCL18, TNFAIP8, HNRNPL, DSE, SSBP2, CRISP3, TPM4, POU2AF1, KCNJ15, KRT14, SF3B2, STIP1, CPA3, TP63, PIK3R1, ZNF117, VPS51, PROM1, IL1RN, PDPK1, APMAP, WSB1, CRK,
AMDHD2, FBN2, GSTM3, STK39, CST3, UGCG, FOLR1, SDC1, MMP8, CBX6, MT1F, SLC1A1, SLC3A1, RAB38, TUBA4A, TRIM28, MRPS12, SLC25A14, ODC1, ZNF91, TACSTD2, TNFRSF12A, CA2, CLCA2, BSG,
P4HA1, GLOD4, HOPX, GALNT1, IRX5, MS4A1, LOX, ZNF544, MAPK6, FOXD1, BANF1, ZNRD2, RER1, SMAD7, TRAM1, SDC4, NEAT1, MRPL49, RHOD, HSD11B1, NPC2, SINHCAF, KRT6B, STK26, CUX1,
FGFR3, PLOD2, MT1H, SIKE1, UQCRFS1, GMCL1, HTRA1, HSD17B2, CRP, LY6E, NFAT5, FIS1, CNNM3, H1-0, KRT23, PRSS21, PDGFC, UBE2W, GLUL, COBLL1, YBX3, ZNF468, KRT17, SMURF1, CRIP2,
SLC6A8, CD9, NR1H3, DRAM1, SH3BGRL, POLR2J2, INTS6, MT1HL1, SMURF2, PGLYRP1, ADAM9, SIX2, ANPEP, POLR2L, PILRB, GABRP, NRGN, S100A14, RRAGC, KLF13, EZR, LDAF1, NBEA, KCNG1, ATF7IP,
CCND1, RETN, SRSF10, ARNT2, EPHA4, TOPORS, ENC1, ANXA3, ARG1, CEACAM6, MRPL12, TFEC, PTGFR, BTG1, LAPTM4B, MICAL2, NQO1, STK3, ATP2A3, THOC6, TRAPPC8, MARCO, PKD2
